Organism: Homo sapiens
Source: Harmonizome dataset LINCS L1000 CMAP Signatures of Differentially Expressed Genes for Small Molecules
Set type: small molecule perturbation
Association: gene-small molecule associations by differential expression of gene following small molecule perturbation
Measurement: gene expression by L1000 assay

Increased expression (40):
CITED2, BMP2, TSPYL5, GABPB1, OLFM4, TRIB3, 1060P11.3, MMP9, GNAS, LTF, ASNS, GADD45A, H1-0, DUSP1, RAD23B, NNMT, ATF3, TBX3, CCN1, TIPARP, MAP7, SOD2, IER3, PCDH9, GDF15,
HSPB8, MYC, FHL1, DLC1, NCK1, IRS2, POSTN, DNAJC12, FHL2, TNFAIP6, TCL1A, STAT1, CXCL8, ALDH1A1, NFKBIA

Decreased expression (34):
- DNAJB6 (DnaJ heat shock protein family (Hsp40) member B6)
- UCP2 (uncoupling protein 2)
- TNFSF10 (TNF superfamily member 10)
- DNAJB1 (DnaJ heat shock protein family (Hsp40) member B1)
- COL5A1 (collagen type V alpha 1 chain)
- EFCAB14 (EF-hand calcium binding domain 14)
- VDAC1 (voltage dependent anion channel 1)
- INA (internexin neuronal intermediate filament protein alpha)
- HSPA6 (heat shock protein family A (Hsp70) member 6)
- MECOM (MDS1 and EVI1 complex locus)
- CTSH (cathepsin H)
- VNN1 (vanin 1)
- CALM1 (calmodulin 1)
- PCK1 (phosphoenolpyruvate carboxykinase 1)
- CSRP1 (cysteine and glycine rich protein 1)
- HSPA1A (heat shock protein family A (Hsp70) member 1A)
- HMGA2 (high mobility group AT-hook 2)
- FGF9 (fibroblast growth factor 9)
- ATF5 (activating transcription factor 5)
- RCBTB2 (RCC1 and BTB domain containing protein 2)
- COL6A1 (collagen type VI alpha 1 chain)
- KRT23 (keratin 23)
- HSPH1 (heat shock protein family H (Hsp110) member 1)
- HAL (histidine ammonia-lyase)
- YWHAB (tyrosine 3-monooxygenase/tryptophan 5-monooxygenase activation protein beta)
- FBLN1 (fibulin 1)
- DLK1 (delta like non-canonical Notch ligand 1)
- HNMT (histamine N-methyltransferase)
- DEFB1 (defensin beta 1)
- MARCKS (myristoylated alanine rich protein kinase C substrate)
- KRT1 (keratin 1)
- KCTD12 (potassium channel tetramerization domain containing 12)
- ICMT (isoprenylcysteine carboxyl methyltransferase)
- WFDC2 (WAP four-disulfide core domain 2)

Gene set: BRD-K43620258_3,5-dichloro-2-hydroxy-N-(2-methoxy-5-phenylphenyl)benzenesulfonamide_RMUGS_6.0_h_80.0_um
